Gene list: TTC7A
Species: Homo sapiens
Database: Harmonizome dataset LINCS L1000 CMAP CRISPR Knockout Consensus Signatures
Description: tetratricopeptide repeat domain 7A. This gene encodes a protein containing tetratricopeptide repeats. Mutations in this gene disrupt intestinal development and can cause early onset inflammatory bowel disease and intestinal atresia. Alternative splicing results in multiple transcript variants. [provided by RefSeq, Jun 2014] (NCBI Entrez Gene Database, 57217)
Link: https://ncbi.nlm.nih.gov/gene/57217
Set type: gene perturbation
Association: gene-gene associations by differential expression of gene A following perturbation of gene B
Measurement: gene expression by L1000 assay

Increased expression (250):
CD40, CASP10, GAPDH, EIF5A, CA2, PROM1, DLK1, CRYAB, LCN2, PTHLH, KLK11, AQP3, CXCL8, FABP5, KLK5, MX1, PIP, SIK1, CXCL5, MT1M, CXCL1, SOD2, TFPI2, CXCL6, MT1X,
RGCC, IFI6, LGALS1, SST, MMP10, DEFB1, LGALS3BP, APOD, ISG20, MMP3, HERC5, EFNA1, MRPS16, COL6A2, CTSS, TNFAIP6, IFITM1, GAS6, FN1, C3, SLC12A2, KLK10, CD74, TUBA4A, CHEK2,
HSPA2, MT1F, RNASE1, MAP7, BMP2, SDC4, SGK1, AQP1, FST, HERC6, PELI1, IPO13, JMJD6, ADIRF, MXRA7, FCGBP, NSG1, SYNGR3, PTK2, ISG15, MT1G, MSLN, SORBS3, NPTX2, IFIT3,
TM4SF1, PDZK1IP1, SYNM, ZC3H12A, ADD3, PLTP, ATF3, SLCO3A1, HOXD1, SCG5, RRAD, CNOT4, SLC4A4, SERPINB2, DNAJC6, TNFSF10, TCN1, TGFA, NR4A2, AREG, HTRA1, TSPAN13, ARMCX2, ITM2C, TAC1,
KRT14, FABP4, GSTP1, IRF7, CLDN1, VNN1, GUSBP3, PDGFD, AKR1B1, CDKN2C, PENK, UCHL1, NID2, OASL, SOWAHC, IGLL1, FAM107A, PKP1, XIC, AMPD3, SPARCL1, INHBA, TNFRSF21, PDLIM4, KLK8,
GRB7, CRABP1, CCND2, GAS1, NPAS2, CSGALNACT1, KRT5, JUP, BTG3, TNFAIP3, BTG2, PNMA8A, TIMM22, ASS1, ZBED2, GJA1, RBM34, MVP, NR0B1, SEZ6L2, CSRP2, APLP1, RAB11FIP1, TM4SF20, KCNK3,
PRAME, LPAR1, GPRC5B, BAALC, CYBA, HOXC10, MALL, NPIPB3, IL1A, CYP4B1, PPP1R15A, AKR1B10, PCSK1, VAMP8, CRIP1, EDN3, ADAT1, FXYD2, PFKFB3, TMBIM1, HSPA1A, CPE, COL1A2, PRTN3, ARNT2,
WWC1, WT1, CD34, BBX, LGALS4, IFI27, NRIP3, STATH, LINC00623, TSPYL5, CAV1, VGLL4, RAPGEF5, CEACAM5, CXCL3, STK32B, IER5, NLRP2, P3H2, MUC16, EIF3G, LYPLA1, IFIT1, S100A11, IRS2,
ZNF721, NT5E, VWF, BEX4, GALC, CCL20, TSPAN8, SNAP25, YPEL5, SOBP, ADGRG2, CLEC2B, QDPR, CYB5R2, MRC2, QPRT, COCH, SNCA, OAS1, COL9A3, GPX7, TKTL1, SOX10, KLF5, GLA,
CACNA2D2, DEPTOR, COL1A1, GPM6B, ALOX15B, NIBAN1, GJA4, TFAP2C, MAGED2, SCRG1, PRUNE2, MT1E, SLPI, PEG3, PLLP, PLEKHM1, SELENOW, SUPT3H, MEN1, WASF1, KRT19, VDAC2, TRIM29, CYP27B1, DNAJB2

Decreased expression (250):
RAD23B, USP7, PAK1, NR2F1, ZDHHC6, GNAS, SELL, ZBTB18, SERPINA1, CCL19, CXCL13, PCP4, HNMT, CD200, CPVL, TNC, CD2, TOX3, AP1S2, PHACTR2, DACH1, LGALS13, DPYD, CCDC85B, SNX11,
CCR7, CLEC7A, ADGRF5, IL7R, OPN3, PLXNC1, ADH1B, ENO2, S100A8, TLR4, CHST2, CDC42EP3, TACSTD2, ALDH3A2, LPXN, RAPSN, GLUL, PNMA1, IPCEF1, RXRA, DDAH1, ADAM19, LEF1, ANXA5, GBP1,
SIAH2, GLOD4, DKK1, CTSH, NR2F2, TIMP3, TIMM9, SMC1A, ITGBL1, LRIF1, SH3GLB2, ECHDC2, SERPINB8, CEL, RASA4, CYP2E1, CDS1, DHFR, RGS4, BAG2, PCLAF, MTA1, F5, MICAL2, SEMA4D,
LTBP1, ARID1A, SYNE3, LMNB1, CMAHP, IL2RB, AVL9, SLC19A2, SORD, HACD1, HPGD, SRSF1, PRUNE1, ATP13A3, DPM3, FASN, CALD1, GOLGA8A, TGM2, ACSL5, KPNB1, CEMIP, MEF2C, CTSB, TBL1X,
NEK7, ATP6V1B2, MNDA, CCR1, CLNS1A, SORBS2, FAM3C, CPA3, CBX6, TBC1D9, GANAB, LGR5, IMPA2, PODXL, MED1, RDH11, DCPH1, KCND3, ARL6IP5, MCOLN1, CBX1, WSB2, FUCA1, PHLDA2, NELL2,
CD48, DNASE1L3, DMXL2, SLIT2, ORM1, FGR, NREP, ACSL1, TNS3, KIF5B, LYST, SLC7A1, DST, GATA2, MMP12, FAM120A, PANK3, KPNA3, CD36, SCD, CREB1, SCP2, SLCO1B3, C14orf132, HNRNPR,
CCR5, THAP12, NSMF, PURA, HLA-DQA1, CNTNAP2, NMD3, MLPH, BRD3, NARS2, PLN, PPL, ASPN, ELOVL6, C4BPA, TMPO, TYMS, CCNA2, SRRM2, PLOD2, RGS1, GTF2I, NACC2, ADAM9, GATA3,
KMT5B, TRIM32, CCL21, LY86, PPP1R8, AKT3, ZNF12, GET1, CHI3L1, DDHD2, TEK, ATXN1, EVL, PDK3, STK38L, EPS8, SEC23A, ALDH4A1, LRP8, PAGE4, DHCR7, HMGB2, TYR, ATP2B4, ITGAL,
SAC3D1, BASP1, CLEC4A, PDZRN3, RUFY3, CTNNA2, PLEK, ANP32E, C4BPB, NRN1, RASGRP1, CDH2, SPTSSA, PER3, DICER1, KIF14, MRPS14, HPCAL1, LIPG, ABR, FADS1, SLC35E2B, N4BP2L2, DACT1, CCR2,
EPHB2, HCRTR1, RAB23, MAP3K5, COQ8A, LOX, KRT18, GZMK, KCNJ8, FYB1, USP48, GPR183, TOP2B, IGSF6, UTRN, CXCL9, STMN1, GSTT2, PIR, MSL1, ALAD, TDG, GGCT, PGGHG, ICMT
